Organism: Homo sapiens
Source: Harmonizome dataset Tahoe Therapeutics Tahoe 100M Perturbation Atlas
Set type: drug perturbation
Association: gene-drug perturbation associations by differential expression of gene following drug perturbation
Measurement: gene expression by RNA-seq

Increased expression (100):
- ASPH (aspartate beta-hydroxylase)
- CDH11 (cadherin 11)
- HSP90AB1 (heat shock protein 90 alpha family class B member 1)
- NPM1 (nucleophosmin 1)
- EFNA5 (ephrin A5)
- HSPD1 (heat shock protein family D (Hsp60) member 1)
- CXCL8 (C-X-C motif chemokine ligand 8)
- TXNRD1 (thioredoxin reductase 1)
- GDA (guanine deaminase)
- NEK7 (NIMA related kinase 7)
- RPL23 (ribosomal protein L23)
- GRAMD1B (GRAM domain containing 1B)
- KYNU (kynureninase)
- TFPI2 (tissue factor pathway inhibitor 2)
- DST (dystonin)
- CYP1B1 (cytochrome P450 family 1 subfamily B member 1)
- COL8A1 (collagen type VIII alpha 1 chain)
- PM20D1 (peptidase M20 domain containing 1)
- CTSC (cathepsin C)
- PRRC2C (proline rich coiled-coil 2C)
- CENPF (centromere protein F)
- EIF1 (eukaryotic translation initiation factor 1)
- NAMPT (nicotinamide phosphoribosyltransferase)
- CRIM1 (cysteine rich transmembrane BMP regulator 1)
- SRGAP1 (SLIT-ROBO Rho GTPase activating protein 1)
- SAMD4A (sterile alpha motif domain containing 4A)
- TNPO1 (transportin 1)
- NAP1L1 (nucleosome assembly protein 1 like 1)
- PTMA (prothymosin alpha)
- TOP2A (DNA topoisomerase II alpha)
- NUCKS1 (nuclear casein kinase and cyclin dependent kinase substrate 1)
- TRIO (trio Rho guanine nucleotide exchange factor)
- MFF (mitochondrial fission factor)
- HSP90AA1 (heat shock protein 90 alpha family class A member 1)
- RAB3B (RAB3B, member RAS oncogene family)
- RPL12 (ribosomal protein L12)
- GPRC5A (G protein-coupled receptor class C group 5 member A)
- RTN4 (reticulon 4)
- TGFBR1 (transforming growth factor beta receptor 1)
- ENAH (ENAH actin regulator)
- HNRNPA2B1 (heterogeneous nuclear ribonucleoprotein A2/B1)
- MYOF (myoferlin)
- CARD16 (caspase recruitment domain family member 16)
- ERRFI1 (ERBB receptor feedback inhibitor 1)
- RPL26 (ribosomal protein L26)
- CD109 (CD109 molecule)
- SFPQ (splicing factor proline and glutamine rich)
- SLC7A11 (solute carrier family 7 member 11)
- TBC1D8 (TBC1 domain family member 8)
- ELL2 (elongation factor for RNA polymerase II 2)
- ARHGAP29 (Rho GTPase activating protein 29)
- BCAR3 (BCAR3 adaptor protein, NSP family member)
- BZW1 (basic leucine zipper and W2 domains 1)
- SLF1 (SMC5/6 complex localization factor 1)
- EIF3A (eukaryotic translation initiation factor 3 subunit A)
- LUC7L3 (LUC7 like 3 pre-mRNA splicing factor)
- SLC25A5 (solute carrier family 25 member 5)
- TMSB10 (thymosin beta 10)
- CDC42BPA (CDC42 binding protein kinase alpha)
- MKI67 (marker of proliferation Ki-67)
- CALM2 (calmodulin 2)
- SRGN (serglycin)
- EPB41L3 (erythrocyte membrane protein band 4.1 like 3)
- ITGB1 (integrin subunit beta 1)
- PHF20 (PHD finger protein 20)
- BDNF (brain derived neurotrophic factor)
- FTL (ferritin light chain)
- KIF5B (kinesin family member 5B)
- ASPM (assembly factor for spindle microtubules)
- WDR43 (WD repeat domain 43)
- RAI1 (retinoic acid induced 1)
- HNRNPH1 (heterogeneous nuclear ribonucleoprotein H1)
- SERPINE2 (serpin family E member 2)
- MT2A (metallothionein 2A)
- RTN1 (reticulon 1)
- PNISR (PNN interacting serine and arginine rich protein)
- OGA (O-GlcNAcase)
- PRDX1 (peroxiredoxin 1)
- TM4SF1 (transmembrane 4 L six family member 1)
- CDK6 (cyclin dependent kinase 6)
- ANKRD28 (ankyrin repeat domain 28)
- NFE2L2 (NFE2 like bZIP transcription factor 2)
- SH3KBP1 (SH3 domain containing kinase binding protein 1)
- PRPF40A (pre-mRNA processing factor 40A)
- ANXA1 (annexin A1)
- NRCAM (neuronal cell adhesion molecule)
- DOCK4 (dedicator of cytokinesis 4)
- DPYD (dihydropyrimidine dehydrogenase)
- TMX4 (thioredoxin related transmembrane protein 4)
- WDR26 (WD repeat domain 26)
- IGF2BP3 (insulin like growth factor 2 mRNA binding protein 3)
- RGS2 (regulator of G protein signaling 2)
- CENPE (centromere protein E)
- ACTR2 (actin related protein 2)
- CALM1 (calmodulin 1)
- ARL6IP1 (ARL6 interacting reticulophagy regulator 1)
- NIPBL (NIPBL cohesin loading factor)
- NQO1 (NAD(P)H quinone dehydrogenase 1)
- TAF1D (TATA-box binding protein associated factor, RNA polymerase I subunit D)
- HNRNPU (heterogeneous nuclear ribonucleoprotein U)

Decreased expression (100):
- FN1 (fibronectin 1)
- CD55 (CD55 molecule (Cromer blood group))
- HSP90B1 (heat shock protein 90 beta family member 1)
- CDH13 (cadherin 13)
- PDE4D (phosphodiesterase 4D)
- PDE3A (phosphodiesterase 3A)
- PDE10A (phosphodiesterase 10A)
- P4HB (prolyl 4-hydroxylase subunit beta)
- IGFBP3 (insulin like growth factor binding protein 3)
- AUTS2 (activator of transcription and developmental regulator AUTS2)
- WARS1 (tryptophanyl-tRNA synthetase 1)
- AGAP1 (ArfGAP with GTPase domain, ankyrin repeat and PH domain 1)
- DPP10 (dipeptidyl peptidase like 10)
- NDRG1 (N-myc downstream regulated 1)
- GBE1 (1,4-alpha-glucan branching enzyme 1)
- NBEAL1 (neurobeachin like 1)
- FTH1 (ferritin heavy chain 1)
- ESYT2 (extended synaptotagmin 2)
- ZC3HAV1 (zinc finger CCCH-type containing, antiviral 1)
- GAPDH (glyceraldehyde-3-phosphate dehydrogenase)
- SOD2 (superoxide dismutase 2)
- P3H2 (prolyl 3-hydroxylase 2)
- DHRSX (dehydrogenase/reductase X-linked)
- NCOR2 (nuclear receptor corepressor 2)
- DENND1A (DENN domain containing 1A)
- ADGRD1 (adhesion G protein-coupled receptor D1)
- HERC4 (HECT and RLD domain containing E3 ubiquitin protein ligase 4)
- GRB10 (growth factor receptor bound protein 10)
- RABGEF1 (RAB guanine nucleotide exchange factor 1)
- TTC28 (tetratricopeptide repeat domain 28)
- ABL2 (ABL proto-oncogene 2, non-receptor tyrosine kinase)
- CTBP2 (C-terminal binding protein 2)
- LAMA5 (laminin subunit alpha 5)
- NALF1 (NALCN channel auxiliary factor 1)
- CAMTA1 (calmodulin binding transcription activator 1)
- LSAMP (limbic system associated membrane protein)
- XYLT1 (xylosyltransferase 1)
- PTPRM (protein tyrosine phosphatase receptor type M)
- HSPA5 (heat shock protein family A (Hsp70) member 5)
- DNER (delta/notch like EGF repeat containing)
- FNDC3A (fibronectin type III domain containing 3A)
- IL6 (interleukin 6)
- RAD51B (RAD51 paralog B)
- MAP4K4 (mitogen-activated protein kinase kinase kinase kinase 4)
- ARHGEF10 (Rho guanine nucleotide exchange factor 10)
- EGR1 (early growth response 1)
- ERO1A (endoplasmic reticulum oxidoreductase 1 alpha)
- PRKN (parkin RBR E3 ubiquitin protein ligase)
- CITED2 (Cbp/p300 interacting transactivator with ED-rich tail 2)
- CTNND2 (catenin delta 2)
- MCL1 (MCL1 apoptosis regulator, BCL2 family member)
- MAP7 (microtubule associated protein 7)
- PKM (pyruvate kinase M1/2)
- HLA-B (major histocompatibility complex, class I, B)
- PHLDA1 (pleckstrin homology like domain family A member 1)
- FNIP1 (folliculin interacting protein 1)
- IFIH1 (interferon induced with helicase C domain 1)
- CA12 (carbonic anhydrase 12)
- OASL (2'-5'-oligoadenylate synthetase like)
- PRELID2 (PRELI domain containing 2)
- FNDC3B (fibronectin type III domain containing 3B)
- CUX1 (cut like homeobox 1)
- RBMS3 (RNA binding motif single stranded interacting protein 3)
- TENM2 (teneurin transmembrane protein 2)
- ENO2 (enolase 2)
- GFPT1 (glutamine--fructose-6-phosphate transaminase 1)
- ATP2B1 (ATPase plasma membrane Ca2+ transporting 1)
- HLA-A (major histocompatibility complex, class I, A)
- UBC (ubiquitin C)
- PAG1 (phosphoprotein membrane anchor with glycosphingolipid microdomains 1)
- VIM (vimentin)
- MTHFD1L (methylenetetrahydrofolate dehydrogenase (NADP+ dependent) 1 like)
- PLCB1 (phospholipase C beta 1)
- P4HA1 (prolyl 4-hydroxylase subunit alpha 1)
- COPA (coat protein complex I subunit alpha)
- NCKAP5 (NCK associated protein 5)
- DDX60 (DExD/H-box helicase 60)
- SHANK2 (SH3 and multiple ankyrin repeat domains 2)
- ZFHX3 (zinc finger homeobox 3)
- NEDD4L (NEDD4 like E3 ubiquitin protein ligase)
- PDIA3 (protein disulfide isomerase family A member 3)
- NR4A2 (nuclear receptor subfamily 4 group A member 2)
- SEC31A (SEC31 homolog A, COPII component)
- TNFAIP3 (TNF alpha induced protein 3)
- SDK1 (sidekick cell adhesion molecule 1)
- FMNL2 (formin like 2)
- SOX6 (SRY-box transcription factor 6)
- WSB1 (WD repeat and SOCS box containing 1)
- HSPA9 (heat shock protein family A (Hsp70) member 9)
- KDM7A (lysine demethylase 7A)
- FLNA (filamin A)
- DGKD (diacylglycerol kinase delta)
- SQSTM1 (sequestosome 1)
- NIPA1 (NIPA magnesium transporter 1)
- ADARB2 (adenosine deaminase RNA specific B2 (inactive))
- CHL1 (cell adhesion molecule L1 like)
- SPAG9 (sperm associated antigen 9)
- PFKFB4 (6-phosphofructo-2-kinase/fructose-2,6-biphosphatase 4)
- C1D (C1D nuclear receptor corepressor)
- EEF2 (eukaryotic translation elongation factor 2)

Set: Loperamide (hydrochloride)_NCI-H460
Loperamide (hydrochloride) perturbation in NCI-H460 cell line (Tahoe Therapeutics)
